Set: LJP006 HS578T 24H-PI-103-1.11
Species: Homo sapiens
Database: Enrichr library LINCS L1000 Chem Pert
Set type: genes differentially expressed after treatment with a drug or compound
Resource: https://clue.io/

Up-regulated or higher (136):
ANXA4 RALGDS STX1A PHF1 GLRX SELENOP CDKN1A CITED2 DKK3 SF1 SNHG32 DLK1 RGS10 OPHN1 BICRAL TMSB15A CCN3 MNT IRS1 CCNG2 FOXO4 CREBL2 TFPI SPRY4 NPIPB3
NPTX2 RGS5 CAMLG FNBP1 STON1 CYFIP2 LDLR KLF4 ACKR3 KIZ COBL SH3BP5 RPS11 SLC25A6 ZNF277 CTSK F13A1 ASMTL NOTCH2NLA VAMP2 EIF3E GRN MAP7 H2BC5 YPEL5
PBXIP1 ZNF292 H2AC25 KLHL24 CCNG1 ARMCX1 SCD5 HMGA2 IRS2 POLR1D SFXN3 VNN1 DUSP6 HECA TFPI2 NAP1L1 LOC100272216 GSN VCAN SOX4 CIRBP DKK1 RGL2 CYP26B1 SYNE3
JADE2 CREB1 CEP68 COL18A1 INSM1 F2R PNRC1 CHN2 NT5E CST1 IGFBP1 EGR3 DLG5 KLF6 COLEC11 NINL EIF4A2 PEG3 TCTN1 CD302 LINC00342 TTC3 CLEC7A RAPGEF2 EIF4B
FXYD2 FXR1 SERPINF1 USP34 ZFTA VAT1 PLAT WDTC1 LXN PBLD CCNB1IP1 CCN2 GABARAP LETMD1 CDK19 PLEKHA5 NR4A2 FOSB NPC1 IGBP1 ANKRD36B RANBP9 EGR1 SPATA20 AZGP1
N4BP2L1 PERP SDCBP RPL28 AREG NOP53 NPIPA1 NR4A1 LONP2 H3-3B TPP1

Down-regulated or lower (124):
AK4, ADAM12, APOC1, SRGN, RFC2, YME1L1, MICAL2, RPN2, FEN1, MCM3, UCK2, RPA3, UNC13B, PHGDH, SNRNP25, SLPI, XBP1, ALDH18A1, LMNB1, NME1, MCM10, POU2AF1, CDC25A, MCM2, AKR1C3,
ENO1, IARS1, GINS2, RANBP1, GBP1, RRM2, IFRD2, HNRNPAB, CD320, RGS1, POLR3K, ID1, WARS1, LRRC59, PSAT1, AKR1B10, ALDH3A1, CTPS1, HAT1, TFRC, GINS1, PDIA4, SDC1, SLC7A5, IGL,
MLLT11, MCM4, AK2, PLAC8, NT5DC2, SRM, KRT7, PCCB, DTL, CTSZ, FKBP11, WNT5A, ITPR1, PCNA, ICMT, BNIP3, MCM5, MYBL2, RAB5IF, JCHAIN, F3, YARS1, TIMELESS, DDIT4, TK1,
SRPRB, KANK1, SLC16A3, BST2, PGK1, AKR1C1, SLC39A8, IGKC, ATAD2, PSMB3, CENPU, EIF4G1, MTHFD2, CDC6, MT1E, STRA13, C3, CDC45, AKR1C2, DNAJA3, ALDH2, SNAP25, CKAP4, NEFL, PHB1,
POLE2, ASNS, PLOD2, GALE, CDK2, PPP1R3C, EIF4EBP1, TUBA4A, TIMM17A, ATP1B1, SDF2L1, UCHL1, ASPH, MRTO4, NDC1, FKBP14, HK2, PEX11A, PSME3, GSTM3, TUBG1, MYCBP, CA12, CCND3
